Organism: Homo sapiens
Source: Enrichr library SysMyo Muscle Gene Sets
Set type: genes differentially expressed in disease samples or models against controls
Resource: http://sys-myo.rhcloud.com/

Down-regulated or lower (113):
- CD274 (CD274 molecule)
- SLC16A3 (solute carrier family 16 member 3)
- CCDC9B (coiled-coil domain containing 9B)
- ZFP36 (ZFP36 zinc finger CCCH-type)
- THSD7A (thrombospondin type 1 domain containing 7A)
- DICER1-AS1 (DICER1 antisense RNA 1)
- SLC6A16 (solute carrier family 6 member 16)
- PTPA (protein phosphatase 2 phosphatase activator)
- IFT172 (intraflagellar transport 172)
- RBP2 (retinol binding protein 2)
- GAB1 (GRB2 associated binding protein 1)
- GPLD1 (glycosylphosphatidylinositol specific phospholipase D1)
- ACSF2 (acyl-CoA synthetase family member 2)
- TEF (TEF transcription factor, PAR bZIP family member)
- DENND2C (DENN domain containing 2C)
- ZNF236 (zinc finger protein 236)
- ATXN7L2 (ataxin 7 like 2)
- ADGRG1 (adhesion G protein-coupled receptor G1)
- LY6G5C (lymphocyte antigen 6 family member G5C)
- EVA1C (eva-1 homolog C)
- IL17RB (interleukin 17 receptor B)
- PAX3 (paired box 3)
- PGBD1 (piggyBac transposable element derived 1)
- ENC1 (ectodermal-neural cortex 1)
- PFKFB1 (6-phosphofructo-2-kinase/fructose-2,6-biphosphatase 1)
- SEMA6D (semaphorin 6D)
- SUMF2 (sulfatase modifying factor 2)
- NFKBIA (NFKB inhibitor alpha)
- GLI3 (GLI family zinc finger 3)
- MLEC (malectin)
- PIK3IP1-DT (PIK3IP1 divergent transcript)
- RP11-67L2.2
- PER1 (period circadian regulator 1)
- STEAP3 (STEAP3 metalloreductase)
- ZSWIM5 (zinc finger SWIM-type containing 5)
- DORIP1 (dopamine receptor interacting protein 1)
- CEBPD (CCAAT enhancer binding protein delta)
- ENPP3 (ectonucleotide pyrophosphatase/phosphodiesterase 3)
- LBX1-AS1 (LBX1 antisense RNA 1)
- TESK2 (testis associated actin remodelling kinase 2)
- LDLR (low density lipoprotein receptor)
- DAAM1 (dishevelled associated activator of morphogenesis 1)
- TLE1 (TLE family member 1, transcriptional corepressor)
- PAGE4 (PAGE family member 4)
- GADD45G (growth arrest and DNA damage inducible gamma)
- CYP17A1 (cytochrome P450 family 17 subfamily A member 1)
- RP11-119F7.5
- ASPRV1 (aspartic peptidase retroviral like 1)
- NEO1 (neogenin 1)
- RP11-486O13.5
- SLC29A2 (solute carrier family 29 member 2)
- CX3CL1 (C-X3-C motif chemokine ligand 1)
- RBMS3-AS3 (RBMS3 antisense RNA 3)
- DBP (D-box binding PAR bZIP transcription factor)
- NINL (ninein like)
- THRA (thyroid hormone receptor alpha)
- DDIT4 (DNA damage inducible transcript 4)
- ANKRD13A (ankyrin repeat domain 13A)
- PDLIM7 (PDZ and LIM domain 7)
- CIART (circadian associated repressor of transcription)
- MIR29B2CHG (MIR29B2 and MIR29C host gene)
- NDRG3 (NDRG family member 3)
- PDP1 (pyruvate dehydrogenase phosphatase catalytic subunit 1)
- RAD54B (RAD54 homolog B)
- WBP1L (WW domain binding protein 1 like)
- CARNS1 (carnosine synthase 1)
- RASGRP4 (RAS guanyl releasing protein 4)
- RP11-258C19.7
- F3 (coagulation factor III, tissue factor)
- PFKFB3 (6-phosphofructo-2-kinase/fructose-2,6-biphosphatase 3)
- CDCA4 (cell division cycle associated 4)
- NUP210 (nucleoporin 210)
- RP11-722E23.2
- TTC21B (tetratricopeptide repeat domain 21B)
- AVIL (advillin)
- RHPN1-AS1 (RHPN1 antisense RNA 1)
- PHKA1-AS1 (PHKA1 antisense RNA 1)
- PLEKHF1 (pleckstrin homology and FYVE domain containing 1)
- ZNF618 (zinc finger protein 618)
- ZBTB40 (zinc finger and BTB domain containing 40)
- AC096772.6
- DIXDC1 (DIX domain containing 1)
- TSHZ1 (teashirt zinc finger homeobox 1)
- MSTN (myostatin)
- TTC3 (tetratricopeptide repeat domain 3)
- FZD4 (frizzled class receptor 4)
- ZNF395 (zinc finger protein 395)
- FANCG (FA complementation group G)
- TET1 (tet methylcytosine dioxygenase 1)
- PRPH2 (peripherin 2)
- PAFAH1B3 (platelet activating factor acetylhydrolase 1b catalytic subunit 3)
- CEP192 (centrosomal protein 192)
- ZNF862 (zinc finger protein 862)
- ARRDC2 (arrestin domain containing 2)
- MYO5C (myosin VC)
- MACROD1 (mono-ADP ribosylhydrolase 1)
- ZMYND8 (zinc finger MYND-type containing 8)
- RP11-111E14.1
- FOXM1 (forkhead box M1)
- NR1D2 (nuclear receptor subfamily 1 group D member 2)
- TRIP6 (thyroid hormone receptor interactor 6)
- SPSB4 (splA/ryanodine receptor domain and SOCS box containing 4)
- LRRC66 (leucine rich repeat containing 66)
- GSTA4 (glutathione S-transferase alpha 4)
- CISH (cytokine inducible SH2 containing protein)
- CCDC178 (coiled-coil domain containing 178)
- RP11-296O14.3
- ZNF204P (zinc finger protein 204, pseudogene)
- TDH (L-threonine dehydrogenase (pseudogene))
- RCSD1 (RCSD domain containing 1)
- SLC12A2 (solute carrier family 12 member 2)
- LRRC17 (leucine rich repeat containing 17)
- NR1D1 (nuclear receptor subfamily 1 group D member 1)

Gene list: MGS478 Human male age84y vast lat after 12wk exercise post 4h resistance training v pre training GSE28422
Study: GSE28422
